Organism: Homo sapiens
Source: Harmonizome dataset NIBR DRUG-seq U2OS MoA Box Gene Expression Profiles
Set type: drug perturbation
Association: gene-drug perturbation associations by differential expression of gene following drug perturbation
Measurement: gene expression by RNA-seq

Increased expression (1):
CCNI

Set: AE-93-WW90_1uM
Dose=1uM, Piclamilast, Phosphodiesterase IV Inhibitors targeting PDE4C, ENPP4 (Novartis, 154575)
Link: https://pubchem.ncbi.nlm.nih.gov/compound/154575
